Gene set: LIMK1
Species: Homo sapiens
Database: Enrichr library LINCS L1000 CRISPR KO Consensus Sigs
Set type: genes differentially expressed after knockdown, knockout, mutation or overexpression of the named gene
Resource: https://maayanlab.cloud/sigcom-lincs/#/Download

Up-regulated or higher (241):
A2M, ABCC4, ABCE1, ACAT2, ACSL3, ACTN1, ADAT1, ADGRL2, AFP, AHCY, AK4, AKAP7, ALCAM, ALDH7A1, AMACR, ANO10, ANPEP, ANXA1, ASAP1, ASRGL1, BATF3, BEX1, BOP1, C1QBP, CANX,
CBR3, CD200, CD320, CD9, CDCA4, CDK16, CDKN1B, CDS2, CETN2, CFLAR, CHI3L1, CIAPIN1, CKB, CLEC11A, CLK4, COX16, CPM, CPVL, CRH, CRYBG1, CSF2RB, CST3, CTNNAL1, CTSV, CTSW,
CXCL9, CYB561, DCUN1D4, DCXR, DDX46, DHRS11, DMXL1, DNAJC15, DPF1, EFEMP1, EGLN3, EML4, ENO1, ENO2, ENPP2, EPPK1, ERF, ESR1, FABP5, FAM162A, FASN, FBP1, FKBP1B, FLNA, FLNB,
FNBP1L, FSD1, FZD4, FZD5, G3BP1, GALNT12, GAS1, GATA3, GGCT, GNAQ, GNAS, GNG10, GZMK, HACD2, HLA-DOB, HLA-DQA1, HMG20B, HMGB3, HMGCR, HMMR, HNRNPAB, HOXB2, HOXC6, HPGD, IL2RG,
IMPDH2, INPP5F, KCTD12, KIF20A, KRT18, LGALS1, LGALS2, LGR5, LMNB2, LRIG1, LRP8, LSM5, LSM7, LSR, LST1, LTF, LY75, LYN, LYZ, MAMLD1, MAP2K6, MAPT, MDFIC, MDN1, MEIS1,
MEX3D, MMP12, MMP9, MPZL2, MRPL17, MRPL57, MTRR, MYBL2, NANOG, NCAPD2, NCAPD3, NDUFS7, NETO2, NHP2, NME4, NMU, NPY, NPY1R, NSDHL, NTS, NUDT11, NXT1, OLFM1, OPN3, OTUD3,
P2RY14, PACSIN3, PDE4A, PDGFC, PDLIM7, PDZK1, PFN2, PIN1, PKIG, PKM, PLOD2, PNMA2, PODXL, POLE3, POSTN, PPP1R13B, PPP1R1A, PRCP, PRIM1, PRKACA, PRKAR2B, PRKCB, PRR7, PTGER3, PTMS,
PTPRE, PTTG1, RAB21, RAB33A, RASGRP1, RGS10, RNF128, RNF130, RNH1, RPA3, RPL39L, RPS4Y1, RRS1, S100A6, SCD, SCG2, SCNN1A, SEPHS1, SERPINA1, SINHCAF, SIVA1, SKP2, SLC26A2, SLC37A4, SLC39A6,
SLC6A14, SMYD3, SOX17, SRC, STOM, STXBP2, SUB1, SYNJ1, TAF10, TCEA1, TECR, TFDP1, TGFB1, TGM2, THAP11, TIMM9, TLN1, TMEM158, TMPO, TMT1A, TP53, TPM4, TRPM4, TSPAN6, TUBB6,
TUBD1, TYRO3, TYROBP, UBE2C, UBE2G2, UBE2S, UBXN7, UGCG, VCL, VTCN1, XPA, ZMYM2, ZNF124, ZNF430, ZNF512B, ZNF91

Down-regulated or lower (247):
ABCA8, ABLIM1, ACKR3, ACTA1, ADAM10, AGR2, AIM2, AK1, AKR1B10, AKR1C1, AKR1C2, ALDH1A1, ARNT2, ASNS, ASS1, ASXL2, AUTS2, AZGP1, BAZ2B, BTG1, C1R, C1S, C2CD2, CALML3, CALML5,
CASP10, CCN3, CD55, CEACAM6, CEBPB, CEBPZ, CFH, CH25H, CHAC1, CHI3L2, CKAP4, CKM, CLCA2, CLEC2B, CLEC3B, CLU, CMTR1, CNTN1, COG5, COL4A3, COMT, CPS1, CRISPLD2, CSGALNACT1, CSTA,
CSTB, CTH, CTSA, CX3CR1, CXCL1, CXCL5, CXCL6, CXCL8, CYP1B1, DAAM2, DCN, DDIT3, DDX60, DENND2D, DERA, DKK3, DLK1, DNAJB1, DNAJC12, DRAP1, DSC3, DSP, DST, DUSP1, EDNRA,
EFHD1, EGR1, ENAH, EXT1, FAM114A1, FBLN5, FIS1, FKBP11, FXR1, FXYD6, GAPDH, GNG11, GPM6A, GPNMB, GPX2, GRB14, GREM1, GSTT1, GSTZ1, HACD3, HBEGF, HDLBP, HERC5, HERC6, HSPA1A,
HSPA2, HSPA4L, HSPA6, HSPB8, HYAL1, ID2, IFI27, IFI35, IFI44, IFI44L, IFI6, IFIT1, IFIT2, IFIT3, IFITM1, IL13RA2, IL1B, IRF7, IRF9, IRS2, ISG15, ISG20, JUP, KCNN3, KDM5B,
KEAP1, KLF2, KLF6, KLHL41, KRT13, KRT15, KRT6A, KRT81, KYNU, LAMA2, LCK, LGALS4, LIMCH1, LPAR6, LY6D, LYPD3, MARCKSL1, MBNL2, MEF2C, MET, MMP1, MMP3, MPDZ, MSRB2, MX1,
MX2, MYOT, NAMPT, NAV3, NPTX2, NSUN5, NUCB2, NUPR1, OAS1, OAS2, OASL, OLFML1, OSR2, P4HA2, PAPSS2, PARP12, PCDH9, PDGFRA, PERP, PID1, PIP, PMAIP1, PON1, PON3, POPDC3,
POU2AF1, PROCR, PROM1, PRTN3, PSAP, PTHLH, PTPRZ1, RAB11FIP2, RCAN2, RCBTB2, REPIN1, RGS16, RHOBTB3, RIN2, RNASE1, RNPS1, ROBO1, RRAGD, RSAD2, RTP4, S100A8, S100A9, S100P, SAMD9, SELENOP,
SERPINA5, SERPINB1, SERPINB5, SFN, SIK1, SLC7A5, SMARCA2, SMPX, SNAI2, SORBS2, SOX9, SP100, SPON2, SPRY2, SRPK2, SSX1, STAP1, STK10, STX4, SUPV3L1, TACC2, TBX3, TCIM, TCN1, THBS4,
TIPARP, TLR4, TM4SF1, TM4SF4, TMEM100, TMEM45A, TOX3, TPPP3, TRAF3IP2, TSC22D1, TSPAN8, TTN, TXNIP, UBE3C, UCHL1, USP18, VGLL4, VLDLR, VNN1, XAF1, ZDHHC11, ZIC1
